Organism: Mus musculus
Source: Enrichr library Disease Perturbations from GEO
Set type: genes differentially expressed in disease samples or models against controls
Resource: http://www.ncbi.nlm.nih.gov/geo/

Up-regulated or higher (276):
Pura, Pkia, Gas5, Atp5c1-ps, Usp48, Rps10, Nr2f1, Alg2, Pafah1b1, Actb, Kcnk1, Rnaset2a, Rps27rt, Rpl37a, Atxn10, Atad2b, Srsf2, Gapdh, Rpl21, Arhgdia, Ptgds, Rpl5, Pabpn1, Meg3, GM19491,
Cd99, Rpl19, Cd63, Srp9, Mdh2, Rpl27a, Rpl3, Prdx1, Gm11353, Rps15a, Actg1, Astn1, Rack1, Uqcr10, Syp, Cplx1, Sumo3, Slc25a39, Leng8, Arl6ip1, Cbx4, Ywhaz, Atp6v1b2, Ly6e, Taf9-ps,
Tmsb4x, Hsp90aa1, Atp6v0c, Srsf5, Rps24, Phpt1, Ctnnd2, Pgrmc1, Arxes2, Rpl37, Gnb1, Rsrp1, Basp1, Ctsd, Bmi1, Prkacb, Slc25a4, Zwint, Rplp0, Eif3c, Rpl6, Ifi27, Uqcrq, Tubb2a, Ybx1,
Rpl27a-ps4, Zfr, Dcaf12, Gap43, Retreg1, Anapc5, Tpt1, Pgk1, Uqcrc2, Morf4l2, Cadps, Rps7, Rps26, Tef, Rpl10a, Ndufb2, Enpp2, Rps11, Peg3, Gdi1, Atp6v1g1, Pcsk1n, Ndn, Fscn1, Gaa,
Hsp90ab1, Arl2bp, Ndufa5, Cox6a1, Rnf10, Cox7c, Gnas, Atp6v1h, Bex4, Rbm42, Map1lc3a, Psmc6, Ewsr1, Nfib, Acot7, Akr1a1, Hint1, Akr7a5, Gm6570, Rps18-ps6, Cirbp, Cox5b, Spats2, Zkscan14, Hmgn1,
C1qa, Atf4, Maf1, Higd2a, GM20341, Capn1, Rps16-ps2, Mt3, Cox7a2, Tuba1b, Sf3a2, Calm1, Rps28, Gm15772, Ncam1, Rps6, Fkbp8, Atp9a, Celf4, Rpl13, Eef2, Slc7a5, Slc4a3, Rpl36, Ppp2r1a,
Rnf141, Aars1, Ndufa13, Ndufa11, ADSS, Ndufb5, Mir686, App, Tmsb10, B2m, Gas6, Txndc5, Atp5f1a, Csf1r-ps, Saraf, Zic3, Rnf14, Crebbp, Eef1a1, Rnf11, Rpl41, Actr3, Tkt, Eif1, Igfbp2,
Erdr1x, Azin1, Ttr, Tuba1c, Ap2m1, Eef1a2, Rraga, Apoe, Rtn3, Tro, Gabarapl1, Rpsa-ps10, Chd4, Itm2c, Marcks, Usp22, Uqcrc1, Vps28, Slc22a17, Myl12b, H3f3b, Ubb, Rpl10, Hk1, Gpi1,
Rps3, Nfix, Crmp1, Rps2, Rtn1, Pkd2, Dynlt1a, Txn1, Gng3, Ppia, Atp5po, Hprt1, Bpnt2, Rpl8, Jund, Eno1b, Tuba1a, Rps23, Morf4l1, Gnai2, Eid1, Rps27a, Laptm4a, H1f10, Tpi1,
Arf1, Rpl7, Txnl4a, Thra, Ndufc1, Yipf4, Timm23, Ubc, Chchd10, Snap47, Tubb5, Atp5mk, Cox6c, Dusp8, Pip4p2, Igsf10, Rpl34, Clptm1, Rac1, Sqstm1, Acyp2, Fmc1, Gars1, Rplp1, Ncdn,
Ftl1-ps2, Calb2, Rhob, Polr2a, H2az1, Ndufs2, Rps3a1, Ubl5, Wsb1, Jun, MARC2, Kcnk2, Rpl7a, Fabp7, Stmn4, Psat1, Hadhb, Cst3, Hspa9, Myt1, Uchl1, Fbl, Rpl23a, Rpl28, Ndfip1,
Rrp1

Down-regulated or lower (324):
4833439L19Rik, Abhd16a, Ablim1, Aco2, Acyp1, Adam11, Adgrl1, Adh7, Ahcyl1, AI118078, AI506816, Aifm1, Ak4, Akap8l, Aldoc, Ank1, Aqp4, Arhgef7, Arl3, Atl2, Atp1b3, Atp2a2, Atp2a3, Atp2b2, Banp,
BC094435, Bcar1, Bcl6, Bmp1, Btbd3, Btg1, Ca2, Ca4, Ca8, Calb1, Camk2b, Cbln1, Cbx6, Ccndbp1, Ccng2, Ccnl2, Cd81, Cdc42se1, Cdk16, Cdk2ap1, Cerk, Chgb, Cic, Cited2, Ckb,
Clk1, Cltb, Clu, Cog6, Copg1, Cox17, Cplx2, Cpsf7, Crhr1, Cript, Crtam, Ctnnb1, Cxxc1, Cxxc5, Cyb5r4, Cyc1, Cyfip2, Dbi, Dbndd2, Ddx5, Degs1, Desi1, Dipk2a, Dnaaf10, Dnm1,
Dock9, Dolpp1, Dusp1, Dvl1, Dynll1, Dynll2, Ece1, Egln2, Eif1b, Eif4g3, Elovl5, Emg1, En2, Eno2, Epn1, Etv1, Fam107b, Fgf1, Fkbp4, Fos, Foxo3, Fth1, Gabbr1, Gabra1, Gabra6,
Gabrg2, Gad1, Gatm, Gcsh, Gdf10, Gh, Gja1, Glrb, Gm10845, Gm3724, Gm4983, Gnai1, Gnao1, Gpr50, Grb2, Gria1, Grid2, Grina, Gstm1, Hcfc1r1, Hdac5, Hgs, Hif1a, Hmgcs1, Hnrnpa2b1,
Hnrnph1, Hnrnpm, Homer3, Hopx, Hpcal1, Hsd17b12, Hsp90b1, Hspa5, Hspa8, Htra1, Hycc2, Dap, Id2, Ift88, Ilrun, Ina, Inpp4a, Inpp5a, Inpp5j, Itm2b, Itpr1, Jph3, Jup, Kcna1, Kcnc3,
Kcnd2, Kcnj9, Kcnma1, Kctd12, Kit, Kitl, Klc2, Lancl1, Lats2, Lhx1, LOC67527, Lrrc8a, Fez1, Macf1, Maged1, Mal, Manf, Mapk12, Mapk6, Mapre2, Max, Mef2d, Mfhas1, Mobp, Mpp3,
Mt2, Mtpn, Mtss2, Mybpc3, Mycbp2, Nab1, Nab2, Napa, Naxe, Nckap1, Ndrg2, Ndrg4, Ndufv1, Nefh, Nefm, Neurod1, Nherf1, Nomo1, Nptn, Nptx1, Nr4a1, Nrep, Nsg1, Ociad1, Olfm1,
Osbp, Osbpl1a, Pagr1a, Palm, Paqr7, Pard6a, Patj, Paxbp1, Pcbp2, Pcp2, Pcp4, Pcsk6, Pcyt2, Pdia3, Pea15a, Penk, Per1, Pfkm, Pitpnm1, Pkm, Pkp4, Plekho1, Plp1, Plpp3, Ppfia4,
Ppp1cb, Ppp1cc, Ppp1r17, Ppp3ca, Pptc7, Prdx3, Prdx5, Prepl, Mbp, Prkar1a, Prkcd, Prkcg, Psd, Ptma, Ptms, Ptprr, Pvalb, Qdpr, Rab5if, Rbbp7, Rbfox2, Rdh11, Rflnb, Rgs8, Cck,
Rmdn3, Rmnd5a, Rnf19b, Rora, Rtn4, S100b, Scd1, Scd2, Scg2, Schip1, Scn1a, Scn1b, Sema7a, Senp3, Septin4, Septin5, Septin7, Serpini1, Sesn1, Sidt2, Ski, Slc12a2, Slc1a6, Slc20a1, Slc30a3,
Slc32a1, Slc4a4, Slc6a1, Snap25, Snhg11, Snrk, Snrp1c-ps2, Sparcl1, Specc1, Spock2, Spred2, Sptan1, Sptbn2, St8sia5, Stmn1, Stmn2, Stmn3, Stom, Strn3, Stxbp1, Surf4, Susd6, Svil, Tagln3, Tango2,
Thy1, Tiam1, Tlcd4, Tmem119, Tmem70, Tnpo2, Tsc22d1, Tspan9, Tspyl4, Tuba4a, Tyro3, Ubl3, Unc5c, Usp2, Vsnl1, Washc2, Wdr5, Wsb2, Xbp1, Ypel3, Ywhah, Zdhhc14, Zfp706, Zic1

Gene set: Huntington's disease DOID-12858 mouse GSE3248 sample 725
Study: GSE3248
